Organism: Homo sapiens
Source: Harmonizome dataset CMAP Signatures of Differentially Expressed Genes for Small Molecules
Set type: small molecule perturbation
Association: gene-small molecule associations by differential expression of gene following small molecule perturbation
Measurement: gene expression by microarray

Increased expression (98):
PLEKHB1, NUDC, LIN7B, ETV6, SRF, SYNE3, PIM2, IL36A, SPATA6, ARTN, IQCK, CLCA1, THRB, PTK2B, GABRG3, ZBTB3, SOX15, MAGOH2P, CROCC, GPM6A, SASH3, BDKRB1, CLUHP3, ENTPD7, PIK3R5,
WT1-AS, LCOR, OR1G1, FGF18, TFEB, BCL11B, SPRED2, ARHGAP28, ZIC3, BRF1, CDKN1C, THRA, CCPG1, SEL1L, NOCT, LAMA2, HSPA1L, GOLGA8A, CLEC4A, TTLL3, RPL35A, TSPAN7, EMID1, TEF, BLTP1,
PPIL2, ST8SIA3, FLOT1, PPP4R3A, RAB26, RNF6, ACAN, PPBP, SEMA5A, COPE, MLLT3, DNAI2, OPCML, MTCP1, NPPA, MR1, AMACR, ATF7, HLA-DQB1, DYNC1LI2, SLC25A37, SRGAP3, KIAA0319L, FGF5, SOCS3,
AGMAT, H2AJ, RABEP1, CCL13, SPAG6, MAPK8IP1, ADGRB2, OTUB2, RGS4, PML, ESRRG, SLC39A7, GRIN1, SPARCL1, DUSP2, ZSCAN2, GLE1, PACS1, HAMP, CHRNE, TBL1Y, SBNO1, HNRNPA3P1

Decreased expression (97):
A1CF, ALDH2, ALPK1, ANXA10, APOLD1, ARID3B, ASPSCR1, B3GNT3, BIK, BMERB1, BTC, C1QTNF3, C1R, CCDC9, CDON, CDT1, CENPO, CEP131, CHRNA10, CLDN11, CLDN15, CPEB1, CPED1, CRLF1, CYP2B7P,
CYP39A1, DENND2D, DPF3, EIF5A2, FBXL7, FGF13, FGF23, GLCE, GLS2, GRAMD1C, GTF2I, GTF3C5, H2AC14, HOXB5, IFNAR1, IL1RAPL2, INF2, IPO8, KDM5C, KLF3, KLHL28, KLHL3, KRT31, KRT9, LIMS2,
LOC257152, LRP2, LRRK1, LY6G5C, MED9, METTL25B, MFHAS1, MVD, NOL12, NPY1R, NRTN, OR12D2, PC, PLCB3, PLEKHA6, POLR3D, PRAMEF11, RAB3A, RABL6, RNF122, RNF19A, SCN9A, SEMA4D, SH3TC2, SIRT6,
SLC35F6, SLC5A2, SPATA2L, ST6GALNAC2, STEAP4, SULT4A1, TCF7L1, TFAP4, TINAGL1, TMCC2, TRAF2, TRAPPC14, TUBA3C, TUBB2B, USP5, VEZT, VPS33A, ZFHX2, ZFHX3, ZNF10, ZNF215, ZXDC

Gene list: ciprofibrate-5740
